MGS65 Monkey ocular muscle orbital layer v global layer PMID 15326121
Homo sapiens, Enrichr library SysMyo Muscle Gene Sets

Study: PMID:15326121
Set type: genes differentially expressed in disease samples or models against controls
Resource: http://sys-myo.rhcloud.com/

Down-regulated or lower (62):
- GRIN2A (glutamate ionotropic receptor NMDA type subunit 2A)
- AMPD1 (adenosine monophosphate deaminase 1)
- CFAP70 (cilia and flagella associated protein 70)
- VMO1 (vitelline membrane outer layer 1 homolog)
- SLC1A2 (solute carrier family 1 member 2)
- LRRFIP1 (LRR binding FLII interacting protein 1)
- KCNJ2 (potassium inwardly rectifying channel subfamily J member 2)
- SLC24A3 (solute carrier family 24 member 3)
- CA2 (carbonic anhydrase 2)
- TET3 (tet methylcytosine dioxygenase 3)
- TIMM21 (translocase of inner mitochondrial membrane 21)
- UGCG (UDP-glucose ceramide glucosyltransferase)
- SPP1 (secreted phosphoprotein 1)
- KIAA1671 (KIAA1671)
- PAK1 (p21 (RAC1) activated kinase 1)
- MSTN (myostatin)
- FYB2 (FYN binding protein 2)
- KLHL2 (kelch like family member 2)
- CA3 (carbonic anhydrase 3)
- PPP1R14C (protein phosphatase 1 regulatory inhibitor subunit 14C)
- SUB1 (SUB1 regulator of transcription)
- BLNK (B cell linker)
- ENAH (ENAH actin regulator)
- GDA (guanine deaminase)
- CCDC85A (coiled-coil domain containing 85A)
- JPH3 (junctophilin 3)
- FBP2 (fructose-bisphosphatase 2)
- PHKB (phosphorylase kinase regulatory subunit beta)
- LRP1B (LDL receptor related protein 1B)
- CSMD1 (CUB and Sushi multiple domains 1)
- CDC42 (cell division cycle 42)
- ABHD6 (abhydrolase domain containing 6, acylglycerol lipase)
- ACTN3 (actinin alpha 3)
- MRPL50 (mitochondrial ribosomal protein L50)
- SPOCD1 (SPOC domain containing 1)
- PCDH20 (protocadherin 20)
- NT5C3A (5'-nucleotidase, cytosolic IIIA)
- ASPH (aspartate beta-hydroxylase)
- PPP1CB (protein phosphatase 1 catalytic subunit beta)
- PTX3 (pentraxin 3)
- GPCPD1 (glycerophosphocholine phosphodiesterase 1)
- AC245389.1
- EMC3 (ER membrane protein complex subunit 3)
- AKR1B10 (aldo-keto reductase family 1 member B10)
- METTL21C (methyltransferase 21C, AARS1 lysine)
- MLF1 (myeloid leukemia factor 1)
- AC243756.2
- GREM2 (gremlin 2, DAN family BMP antagonist)
- FABP4 (fatty acid binding protein 4)
- TMOD4 (tropomodulin 4)
- CSPG5 (chondroitin sulfate proteoglycan 5)
- MYOM3 (myomesin 3)
- SPOCK3 (SPARC (osteonectin), cwcv and kazal like domains proteoglycan 3)
- FAM171B (family with sequence similarity 171 member B)
- AQP1PHACTR2
- SEC14L5 (SEC14 like lipid binding 5)
- CAMK2D (calcium/calmodulin dependent protein kinase II delta)
- DHRS7C (dehydrogenase/reductase 7C)
- MYBPC2 (myosin binding protein C2)
- YWHAE (tyrosine 3-monooxygenase/tryptophan 5-monooxygenase activation protein epsilon)
- MAF (MAF bZIP transcription factor)
- NUDT4 (nudix hydrolase 4)
